CRCGN016_MCF10A.WT.HP_24H:I21
Homo sapiens, Harmonizome dataset Carcinogenome Chemical Perturbation Carcinogenicity Signatures

1,2-dichlorobenzene 11.2 um perturbation at 24 h in MCF10A.WT.HP (Carcinogenome)

Set type: small molecule perturbation
Association: gene-small molecule perturbation associations by differential expression of gene following small molecule perturbation
Measurement: gene expression by L1000 assay

Increased expression (13):
PHKA1 CDCA4 CLNS1A AAMDC ALG8 COMP THAP12 RSF1 ST3GAL5 ERCC6L TJP1 PKN1 SESN1

Decreased expression (26):
ADH5 GDF15 UFM1 NUP85 SLC35B1 PUF60 SLC35F2 NAT9 PTK2 HMG20B CHMP7 SRSF4 PFN1 TRIB3 CRK OXA1L MRPS7 TMEM94 GNAS SAP30BP CALM2 LLGL2 RXYLT1 LOC100533997 ANXA2
MAGEA12
